Set: TLK2 knockdown 96h MCF7
Species: Homo sapiens
Database: Enrichr library L1000 Kinase and GPCR Perturbations
Set type: genes differentially expressed after knockdown, knockout, mutation or overexpression of the named gene
Resource: https://clue.io/

Up-regulated or higher (300):
VIPR2, ACOX3, DLX6, ZNF154, RGS14, METRN, F2RL2, BTBD7, PDCD1LG2, COLQ, LDB1, CNPY4, TAS2R3, LPAL2, PPP1R37, SCN4A, RAVER2, IDUA, SMIM2, LAMTOR2, HIF1AN, ARHGEF4, SLIT1, PFDN6, GABARAPL3,
TNFRSF25, CRABP2, AGGF1, TCF3, DCAF13, LPAR4, MYEF2, TRIM46, NEUROG3, BRD9, SCARF1, THRA, ACLY, SLC22A7, FLJ11292, MSI1, HERC3, CPLANE2, LBX1, NAT8B, GSTK1, BAZ2A, EPOR, TUBG2, DNAH2,
ZNF80, RARB, GON4L, HRH4, PKD2L2, GNAT2, ZNF205-AS1, ITFG2, FAXDC2, TELO2, PCSK7, EEF1A2, ARMH3, ZFTRAF1, CACNA1C, KIR2DL3, TLL1, KIR2DL4, CLN8, DRD3, ZNF749, DCAF4, HTR1A, OSGIN2, TIA1,
MKNK1, ABCB9, BLZF1, CEP164, TAB1, SGTA, CYRIB, SPTLC3, GUCY1A2, MTHFR, F2RL3, TBX1, PLA2R1, IL10, RALB, RPS8, BAZ2B, SPPL2B, GOLGA1, SH3BP2, IST1, RPL35, CDADC1, HMGXB3, SDC1,
LINC00574, FBXL8, IGF2BP2, DKFZP547G183, RAD52, SEMA6B, OR2B6, CTAGE1, GDNF, DRD1, PKDREJ, GPT, KCNK15, HCFC1, YTHDC1, DRD2, ZNF460, THPO, DNAJB12, ASB1, PIK3R4, CCDC33, ATP2B3, HOXD3, NEK1,
HES2, TEX41, RBM5, AGFG2, GABRG3, LOC100288594, RECK, PDZD7, CDK6, MLXIP, SSTR5, TAS2R14, ANKS1B, RFX3, TEX28, CFAP70, FBXW10B, LOC400084, TCL6, ATP1B4, OR2H2, CACNA1B, KIF25-AS1, OR3A2, IRGQ,
CTCF, OAZ1, DMPK, CDON, ZBTB7A, KLHL35, HTR7, GALR2, MAU2, SLC35A2, MGRN1, USP53, INF2, LOC257152, CLK2, GPR45, BTG4, ABO, SLC12A4, C5AR2, GRIN2C, HNF4A, PLXNB2, DOCK9, ZFP36L1,
RAB7A, FLJ13224, ADRA1A, CNDP2, OXTR, LOC389906, MAPK3, DNAH3, SNX3, RNF187, GPC1, ITPA, IBA57, IQSEC3, OSBPL7, SARDH, SZT2, EPB41L5, TPT1, ZC3H3, RAB9BP1, GAS8-AS1, SBF1, PRDM16, CACNA1E,
PSEN2, POU3F4, TRPC3, LTBP4, KLHL1, SLC19A4P, VPS16, TSC2, WNT6, LINC01711, FKRP, KCNK13, ASIP, TACR1, TAF1C, AGRP, KDM4D, MAP3K12, CFAP74, RTN2, CEP104, LOC100130741, KIF25, ZBTB40, DMWD,
ZNF155, GRIA3, PSPN, PLOD3, DNAJC28, KERA, LDLRAD4, NF2, RAB40A, SOX30, TAS2R7, HCRTR2, ZNF276, MBL1P, CPLANE1, RBMXL2, SFSWAP, ELAC1, BTN2A3P, RPL8, PSG11, PRKN, PRKRIP1, TMEM212, ZZEF1,
PSMD5, CD28, SCAF8, DOK3, ZNF500, SCAND2P, PCDHGB6, AP4E1, SLITRK2, LOC1720, IQCE, MKRN3, FGF8, DLGAP1, LRRC37BP1, TRIM48, GP5, PTPRS, TTTY2, RGS9, PLEKHA6, MYF5, ASMT, COQ4, ZNF668,
CYSLTR1, PDE3A, DCLK2, ACBD4, SPATA1, HECW1, HOXA6, SPR, DUSP21, LOC100130331, ABCA2, STX6, PRDM10, SOCS1, EPB41L4A-DT, TAOK2, NDUFAF5, RELB, URB1, MRPS18C, MIF, GAK, LINC00474, DNAJC16, DRICH1

Down-regulated or lower (300):
ACAA1, ACOX1, ACR, ACTL6B, ACVR2B, ADAM22, ADAM30, ADPRH, ADRB1, AFF2, AFF3, AIRE, AKAP6, ALX3, AMACR, AMHR2, ANGPT4, ANXA2P3, APAF1, AQP7, ARIH2, ARK2N, ARMC7, ATF7, ATP5PF,
AVL9, BAG4, BAIAP2L2, BBS9, CAPZA1, CBL, CBX8, CCDC177, CCIN, CCKAR, CDC14B, CDC23, CDC25A, CDC25C, CDC42, CDC7, CDCA3, CDX4, CENPO, CEP15, CEP76, CGGBP1, CHAF1B, CHRNA6, CHRNE,
CIB2, CLEC4M, CLTA, CMKLR2, CNOT1, COPE, COPS3, CRHR1, CRYBA4, CSE1L, CSTF2, CYP2U1, DAPK2, DCHS2, DIO3, DONSON, DRG1, DTNB, DUS4L, ECE2, EEF1A1, EEF1AKMT2, EEF1G, EFNA5, EPB41,
EWSR1, FAF1, FAM76A, FNDC8, FOXD2, FOXH1, FOXN3-AS2, FRMD8, G6PC2, GATA3, GIPR, GLRA1, GLRX3, GMEB1, GNAT1, GNAT3, GP6, GPR12, GPR19, GPR21, GRIN2A, GRK1, GRM8, H2BC13, H2BC3,
H4C7, HEYL, HIPK3, HLCS, HOXB8, HOXD11, HR44, HTR1E, HUS1, IGHG1, ITCH, JADE2, JMJD6, KCNA10, KCNG1, KCNJ9, KCNK7, KIAA0509, KIF15, KIF24, KIR2DL1, KLHL18, KPLCE, KRT19, KRT37,
KRT84, KRTAP1-3, KXD1, L2HGDH, LGALS14, LHX5, LINC01587, LOC100131510, LOC100287483, LOC100505870, LOC100507284, LOC729164, LOC730227, LOC80054, LRAT, LUZP4, MADD, MASP1, MC5R, MGAT5, MIA2, MIER2, MKRN7P, MLH3, MRPL39,
MRPS16, MTNR1A, MUC3A, MYCN, MYCNOS, NCBP1, NFX1, NFYB, NOS1, NPVF, NSUN3, NSUN7, NUP37, NUP85, NUSAP1, NYX, OCLM, OR10C1, OR11A1, OR12D2, OR1F1, OR7C2, PAPPA2, PARP2, PATZ1,
PAX7, PAXIP1, PBOV1, PCDHA10, PCDHGA11, PHC3, PIAS2, PLAA, PLAAT2, POU6F1, PPIA, PPP2R5E, PRDM8, PREX2, PRKCG, PRRG2, PRRX2, PSMC5, PTBP3, PYCR1, QSER1, RAB3D, RANBP1, RBM12B-AS1, RBMY2FP,
RFXAP, RNF8, RPL13A, RPL17, RPL18, RPL21, RPL23A, RPL24, RPL27, RPL28, RPL3, RPL30, RPL32, RPL39, RPL41, RPL5, RPL7, RPL7A, RPL9, RPLP0, RPLP1, RPS10, RPS13, RPS14, RPS15,
RPS15A, RPS18, RPS23, RPS24, RPS27, RPS28, RPS3, RPS4X, RPS6, RPSA, RTCB, RUNX2, S100A5, SAP30, SGK2, SIGLEC5, SIRPB1, SLC25A40, SLC39A9, SMU1, SNRNP200, SNRPA1, SNRPD3, SNX29, SOX14,
SOX21, SPTBN4, SSX7, ST8SIA3, STRN, SUGP1, SYN2, TAAR3P, TACSTD2, TADA2A, TBL1Y, TBL2, TCP10L, TEX13B, TFDP3, THOC5, THRB, TIAL1, TIMELESS, TIMM9, TIPIN, TLK2, TLX2, TMEM151B, TOP3A,
TRAPPC3, TRMO, TSPY1, TSSK1B, TUBA8, UBE3A, USP2, UTP18, VPS26C, WARS2, WDR62, XIST, XPNPEP1, ZCCHC4, ZFX, ZFYVE9, ZNF197, ZNF208, ZNF221, ZNF250, ZNF280B, ZNF286A, ZNF35, ZNF473, ZSCAN5A
